TCF4 DELETION MOUSE GSE12505 CREEDSID GENE 2866
Mus musculus, Enrichr library TF Perturbations Followed by Expression

Study: GSE12505
Set type: genes differentially expressed after knockdown, knockout, mutation or overexpression of the named gene
Resource: http://www.ncbi.nlm.nih.gov/geo/

Up-regulated or higher (413):
Acsl5, Actg1, Adgre5, Ahnak, Alox5ap, Anapc5, Apoe, Arf1, Arhgdia, Arhgdib, Arid5a, Arpc1b, Arpc2, Arpc3, Arpc5, Asah1, Atf3, Atp13a2, Atp1b1, Atp1b3, Atp5f1a, Atp5f1b, Atp5f1d, Atp5f1e, Atp5mc3,
Atp5pf, Atp6ap1, Atp6v0e, Atp6v1f, Aurkaip1, B2m, Bcap31, Blnk, Blvra, Brk1, Btg2, C12ORF57, C1qc, Cadm1, Capns1, Capzb, Ccl4, Ccndbp1, Ccr6, Cd14, Cd44, Cd47, Cd48, Cd52, Cd68,
Cd69, Cd7, Cd81, Cd83, Cd8a, Cd8b1, Cdc42, Cdk2ap1, Cfp, Chchd1, Ciao2b, Clic1, Clk1, Clptm1l, Cnn2, Coa3, Cox14, Cox5a, Cox6a1, Cox7a2, Cox8a, Coxfa4, Crip1, Crlf2, CSF2RBP1,
Csnk2b, Csrnp1, Cst3, Ctbp1, Ctnna1, Ctsa, Ctsb, Ctsd, Cxcl2, Cyb5a, Cybb, Cyc1, Cyth4, Dad1, Dazap2, Dbnl, Dctn3, Dmac1, Dnajc8, Dock10, Dusp1, Dynll1, Ebp, Ebpl, Eef1b2,
Eef2, Efhd2, Egr1, Eif3d, Eif3g, Eif3k, Eif4a2, Emc10, Emg1, Emp3, Evi2a, Fam174a, Fau, Fcer1g, Flnb, Fmnl2, Fos, Fosb, Fth1, Fxyd5, Gabarap, Gas5, Gba1, Gdpd3, Glmp,
Glrx5, Gm2a, Gng10, Gng5, Golga7, Gpr171, Gpr18, Gpr183, Gps1, H1f2, H2az1, H3f3a, H3f3b, Herpud1, Hhex, Higd2a, Hprt1, Hspa1a, Hspa1b, Hspa5, Hspd1, Hspe1, Icam1, Ier2, Ier5,
Ifi30, Ifnar2, Ifrd1, Iglc2, Il1b, Il5, Immp1l, Impdh2, Irf7, Iscu, Itgb2, Itm2c, Jchain, Jtb, Junb, Klf2, Klf4, Klf6, Klk1, Klrd1, Krtcap2, Lamtor5, Laptm4a, Ldha, Lefty1,
Lgals3, Lgmn, Litaf, Lsp1, Ly6d, Ly6e, M6pr, Magoh, Man2b1, Manf, Mcl1, Mdh2, Micos10, Mien1, Morf4l2, Mpc1, Mpnd, Mrfap1, Mrpl18, Mrpl23, Mrpl24, Mrpl43, Mrps16, Myl12b, Myl6,
Naca, Naga, Napsa, Naxe, Ndufa1, Ndufa2, Ndufa3, Ndufa6, Ndufa9, Ndufb3, Ndufb5, Ndufb6, Ndufs3, Nedd8, Nek9, Nfkb1, Nono, Nop10, Npm1, Nptn, Nr2f6, Nr4a1, Nrros, Nt5c, Nuak2,
Oat, Oser1, P2ry14, P4hb, Pabpc1, Pcbd2, Pcbp1, Pcbp2, Pcna, Pdcd6, Pepd, Pgls, Phb2, Phf5a, Picalm, Pigp, Pitpna, Plaur, Plbd1, Pld3, Pld4, Plp2, Plxdc1, Pnp, Polr1d,
Polr2l, Ppdpf, Ppia, Ppm1m, Ppp1ca, Procr, Prr13, Psma2, Psma4, Psmb4, Psmb5, Psmb6, Psmb9, Psmd8, Psme2, Ptger4, Ptma, Ptpn6, Ptprf, Rab33b, Rabac1, Rac1, Rac2, Ramp1, Ranbp1,
Rap1b, Rasl11b, Rbm3, Rbm8a, Rell1, Rheb, Rhoa, Rhog, Rilpl2, Rmnd5b, Rnf130, Zfp36, Rnf149, Rnh1, Rogdi, Rpl12, Rpl22, Rpl22l1, Rpl26, Rpl27, Rpl27a, Rpl32, Rpl34, Rpl35a, Rpl36a, Rpl36al,
Rpl37a, Rpl4, Rpl41, Rpl6, Rpl7, Rplp1, Rpn1, Rps12, Rps15a, Rps17, Rps21, Rps23, Rps24, Rps25, Rps26, Rps27l, Rps6ka1, Rps7, Rps9, Rragc, S100a6, S100a8, S100a9, Saraf, Sash3,
Sat1, Scand1, Sdhb, Selenok, Selplg, Sem1, Serf2, Serp1, Sf3b6, Sft2d1, Sh3bgrl3, Sirt7, Skap2, Slamf9, Slc15a4, Slc25a5, Slc35b1, Slc3a2, Slirp, Slpi, Smdt1, Snf8, Snhg8, Snrnp25, Snrpe,
Snrpf, Snx18, Snx3, Sorl1, Spcs1, Spcs2, Spcs3, Spib, Srgn, Srp14, Srsf5, Srsf9, Ssna1, Stk17b, Stx16, Stx7, Sub1, Suclg1, Sumo2, Syngr2, Taf13, Taldo1, Tamalin, Tapbp, Tcp1,
Tecr, Tent5c, Tex2, Tm2d2, Tmbim6, Tmem128, Tmem147, Tmem14c, Tmem160, Tmem208, Tmem230, Tmem256, Tmem50a, Tmem50b, Tnfaip3, Tnfaip8l2, Tnfrsf13b, Lcp1, Tpm4, Tspan13, Tspo, Tuba1a, Tusc1, Txnip, U2af1,
Ube2a, Upb1, Uqcrfs1, Uqcrh, Vamp8, Vdac2, Vkorc1, Vps37b, Wnk1, Ywhah, Zmiz2, Zmpste24

Down-regulated or lower (90):
Rps28, Reep5, Eef1a1, Uqcrb, Rps13, Abracl, Atp5pb, Tuba1b, Jpt1, Mzb1, Rpl23, Rpl17, Cat, Ndufa5, Psma6, Lgals1, Smim5, Rps20, Mpeg1, Ero1a, Rpl13a, Tyrobp, Tmsb10, Uba52, Rpl9,
Ndufv3, Cfl1, Scpep1, Rpl28, Rnase6, Xbp1, Pebp1, Psap, Rps27a, Npc2, Rpl14, Rps29, Tpt1, Ubc, Rps4x, Slc4a1, Pqbp1, Tmsb4x, Rpl13, Ctsh, Zdhhc14, Coro1a, Cd74, Rpl36, Oaz1,
Cxcr3, Ctsl, Grina, Sec61b, Csf1r, Hint1, Rpl19, Fam32a, Ppp2r1a, Selenow, Ndufa13, Clec10a, Atp6ap2, Ly86, St8sia4, Ahsp, Ldhb, Lamtor1, Rpl3, Macroh2a1, Rpl5, Rpl38, Prpf19, Rpsa, Prdx1,
Cox4i1, Gpx1, Rplp0, Rps14, Rpl10, Ctss, Grn, Rps3, Dntt, Ndufv2, Dgkz, Rps11, Hmgn1, Ctnnbl1, Rps2
